Gene list: colorectal cancer DOID-9256 human GSE1323 sample 763
Species: Homo sapiens
Database: Enrichr library Disease Perturbations from GEO
Study: GSE1323
Set type: genes differentially expressed in disease samples or models against controls
Resource: http://www.ncbi.nlm.nih.gov/geo/

Up-regulated or higher (351):
COX7C, DAZAP2, RPL27, HNRNPR, ALDOA, HLA-A, UQCR11, RPL37, SLC38A2, CLIC1, HDGF, CDK4, LOC728825, ARHGDIA, VPS35, PEBP1, CEMIP, TRMT5, ACD, TMEM123, CIRBP, H3-3B, LGALS3BP, TRA2B, MT1G,
STK24, RNPS1, PSMC5, TM4SF1, VPS26A, PSMB6, S100A6, EIF4A3, SH3BGRL3, KHSRP, CD81, PFN1, SLC39A14, DDX21, CCND3, NONO, DDX50, GSTP1, TUBA1C, HDAC1, DENND5A, BEX3, MSN, ODC1, ILF2,
TOP2A, GPX4, TNS3, NME1, TALDO1, RPL41, IPO5, RBBP7, HNRNPD, LMNB2, SRSF9, TIMM23, EEF2, UXT, HSPB1, PPIA, HNRNPK, YWHAE, HNRNPA1, IER3, CHCHD2, ATP5MC2, CAV1, MT1HL1, PDIA4,
GMDS, UBE2E3, UQCRC1, CS, HNRNPC, RBM3, C1QBP, TYMS, DBI, CTSC, PPA1, RACGAP1, TAX1BP3, POLR2A, ATP6V0C, NOP10, PLIN2, LCP1, MRPL23, EPHB6, PPP1CA, EIF3H, PLPP3, PRPF8, CARS1,
IFITM2, COG4, TGFBI, DDX19A, EIF5A, PDF, BTF3, VIM, SRSF2, CFAP20, PKM, VOPP1, SKAP1, FXYD6, CDKN2A, NES, POLR2E, CYTL1, MZT2A, GABARAP, HNRNPF, MT1E, MYH9, ATP5F1B, TMSB10,
HK1, TIMP1, SEC31B, GABARAPL2, TUBB, RPS23, TPM2, NIP7, ARPC2, NAV2, ANP32B, EIF4G2, CDK1, CNOT1, SEPTIN9, E2F4, SNRPD3, CISD1, NACA, S100A4, RRM1, NAE1, SAT1, SCRN1, IGFBP4,
LGALS1, RBMX, TAGLN2, DDX19B, MYL6, GPX2, BLOC1S1, TERF2IP, CBFB, MACROH2A2, ESYT1, EFNB2, TNC, PFAS, CIAO2B, REPIN1, NXN, CD63, PRDX3, SMS, LDHB, RPL24, HNRNPA1P10, SSRP1, ARPC5,
RPA1, ATP5PD, GNG5, ATF4, CMC2, DSP, FOXA2, CD24, TERF2, SUB1, ATP5F1D, LASP1, LGALS3, BSG, PRDX1, LSM7, COX7B, VGLL4, PTGES3, SLC12A7, RPS15, MCM2, DAZAP1, SLC38A1, KRT19,
ATMIN, NUCLEOLIN, SLC4A2, PFKP, CCNB1, AURKB, TK1, B2M, DEK, OAZ1, EFHD2, LOC100505584, CNN2, ATP5MG, ETFB, TIMM13, MT1X, STMN1, PTBP1, MBD3, NACA4P, DDB1, PTMA, EIF4A1, CAVIN3,
TMSB4X, AKR1B1, TNPO1, RPL6, CALM2, POLR2L, RPS24, SERPINF1, KRT8, NDUFB2, HMGN2, RPL10, KIZ, MCCC2, RIPOR1, ACADVL, IST1, SLC25A5, CHGB, YARS1, LCK, XRCC5, SUMO2, BRD7, COPZ1,
NEDD8, ITPA, SH3BP4, MFNG, NAP1L4, ATP6V0D1, CYB5B, CENPN, TRBC1, H4C3, TUBA3C, MAGED1, FYN, MCM3, RPLP2, SNHG32, ACTG1, COX8A, GLG1, ITGAE, CNN3, GALNT7, SGTA, MYH10, TAF10,
MT1F, IFITM3, PCNA, LAMP1, MT2A, BTG1, KARS1, CFL1, SRSF3, ARF3, SLC25A3, CD151, TUBA1B, MIR1244-3, TMEM208, CORO1C, GSTO1, TESC, SNRPA, RPN2, CTCF, BANF1, VPS4A, FZD10, PTMAP5,
CBX5, NOP56, UBB, GSTK1, UBC, TMEM106C, SHC1, PUF60, GOT2, ATP5MC3, TARS1, SUPT16H, EIF4B, PLS3, G6PD, RPL36A, SNRPB, ACTB, LDHA, AARS1, CTDNEP1, TMEM109, RPL38, MPHOSPH6, PRR13,
GCSHP5, CD99, MARCKSL1, FLNA, SF3B3, ABHD17A, NQO1, NUTF2, CDC25B, OAT, PFDN5, TFAM, CKLF, UBA1, MT1H, ASPSCR1, PSMD7, HMGB2, PA2G4, THAP11, PGAM1, RPS26, ZWINT, PCBD1, EDC4,
TRMT112

Down-regulated or lower (249):
ACTN1 ACTN4 ADAP1 ADIRF AHSA1 AP2S1 AP3S1 ARF1 ARF4 ARL2 ARPC1A ASNS ASS1 ATF5 ATP1A1 ATP5F1A ATP5MF ATP5PF ATP5PO ATRAID AUP1 BAMBI CANX CAPNS1 CCND1
CCND2 CCT4 CCT7 CD9 CLDN7 CLU CNIH4 COPS6 COTL1 COX5A COX5B COX6B1 COXFA4 CSE1L CTNNA1 CYBA CYC1 CYCS DDOST DEFA5 DNAJC15 DNAJC2 DRG1 DSTN EEF1A1P9
EEF1A2 EEF1B2 EEF1G EIF2S3 EIF3G EIF3K ENO1 EPCAM FABP5 FBL FIS1 FKBP4 FTL GAPDH GNB2 GPI H3P6 HIGD2A HINT1 HLA-C HMGB1 HNRNPAB HSP90AA1 HSPA1A HSPA1B
HSPA4 HSPA5 HSPA8 HSPH1 HUWE1 HYOU1 IGF2 IGFBP3 IMPDH1 IMPDH2 INHBB JAG2 JUNB KDELR1 KDELR2 KLRC1 KRT18 KRT23 KRT5 LAPTM4A LCN2 LRFN4 LRRC47 LTA4H MACROH2A1
MCM7 MEPCE MEST MFAP2 MORF4L1 MORF4L2 MRPL34 MYC MYL12B NAP1L1 NARS1 NDUFA3 NDUFA9 NDUFB1 NELL2 NGRN NHP2 NME1-NME2 NOP53 NPM1 NSMF NTSR1 P4HA2 PABPC1 PABPC3
PDCD5 PDIA6 PFN2 PGRMC1 PHB2 PLD3 PLOD3 PODXL POLR1D POLR2I POLR2J POLR2J2 POMP POP7 PPDPF PPIB PREB PRMT1 PSMC2 PSMC4 PSMD8 PTOV1 PTPRO PTTG1 PUS7
QARS RABAC1 RACK1 RARS1 RBM42 RBP1 RCN1 RLIM RNF187 RPL11 RPL12 RPL13 RPL13A RPL13AP6 RPL14 RPL15 RPL17 RPL18 RPL18AP3 RPL21 RPL22 RPL28 RPL3 RPL31 RPL34
RPL39 RPL4 RPL5 RPL9 RPLP0 RPLP0P6 RPLP1 RPS11 RPS14 RPS14P3 RPS16 RPS17 RPS18 RPS19 RPS2 RPS20 RPS21 RPS27A RPS4X RPS5 RPS7 RUVBL2 S100A11 S100A14 S100A2
SDC4 SEM1 SFN SKP1 SLC1A5 SLC2A1 SLC2A14 SLC2A3 SLC7A5 SLCO4A1 SLIRP SNRPD2 SOD1 SPANXC SPATA20 SPINT2 SRI SRP9 STRA6 SUGCT TFRC TGM2 TM7SF2 TMEM147 TMEM243
TOMM40 TOMM7 TPT1 TRIB2 TRIM28 TRIM29 TSC22D1 TSEN34 TUBB2B TUBB3 TXNL1 UBA2 UBA52 UBE2D3 UBE2M UBE2S UQCRFS1 UQCRQ VAPA WARS1 YBX1 YBX3 YWHAQ ZNF146
